LJP005 PC3 24H-pelitinib-0.37
Homo sapiens, Enrichr library LINCS L1000 Chem Pert

Set type: genes differentially expressed after treatment with a drug or compound
Resource: https://clue.io/

Up-regulated or higher (36):
ASAH1, ASNS, CARS1, CHAC1, CLEC11A, CSTA, DDIT4, DEFB1, ENPP2, FSD1, FXYD3, HOXC6, HSPA13, IKZF1, KRT13, LMCD1, MARS1, MGAM, MME, NARS1, NAT1, NEAT1, OAT, OSBPL8, PCK2,
PDGFRA, PHGDH, PSAT1, RCN1, SH3YL1, SLC16A5, STEAP1, TRIB2, TRIB3, VPS4B, XPOT

Down-regulated or lower (40):
BNIP3, ABCA1, OPN3, RNASET2, MGP, CD14, SERPINB9, CKB, PTPRK, FOLR1, TPD52L1, SPARCL1, PPP1R3C, HOPX, CP, ST3GAL5, GPX3, LMO3, MARCKSL1, HLA-DRA, TFPI2, CXCL8, CPE, SOX9, MALL,
OLFML2A, NFIB, RNASE1, ADGRA3, GJA1, CD163, CD74, ADGRF5, CLU, TYROBP, AUTS2, LIMCH1, PCP4, SESN1, KYNU
